Organism: Homo sapiens
Source: CM4AI KOLF21J CRISPRi Gene Perturbation Atlas, Harmonizome

Up-regulated genes (232):
AANAT, ABCC11, ACER2, ACSM4, ADGRG3, AGT, ALX4, AMMECR1L, ANKRD60, ANXA2R, ANXA8, APOA1, ASIC4, ASTL, ATG16L1, ATP6V0A4, B3GNT7, BFSP2, BIN2, BSX, BUB3, C6orf58, C9, CACNG3, CALHM3,
CAPN1, CAPN14, CAPSL, CARD9, CATIP, CBFA2T2, CCDC66, CD48, CD96, CEACAM19, CEACAM8, CH25H, CHMP2A, CHRFAM7A, CHRNB3, CIMAP3, CLIP2, CLIP4, CLMN, CLMP, CLRN2, CNR2, COL19A1, COL6A5, CPT1C,
CREB3L3, CRX, CX3CR1, CXCL14, CYP17A1, DGAT2L6, DGCR2, DND1, DTHD1, DUSP26, DUXA, DYDC1, EIF3K, ELOA2, ENPP6, EPB42, FAM167A, FAM181B, FAM186A, FAM220A, FAM240C, FBXO39, FCN1, FIBIN, FOXL2,
FSHR, FUT3, GALR3, GATA5, GOLGA8K, GPR149, GPR20, GPR35, GUCY2F, GYPB, GYS2, HBZ, HIC1, HMX1, HRCT1, HRG, HTD2, HTR1B, HYAL1, IFIT2, IGDCC3, IL11, IL22RA1, INPP4A, ITGAX,
IZUMO3, KASH5, KCNA5, KRT86, LDLRAD2, LHX2, LPAR5, LRRC32, LRRC55, LRRC61, LRRC63, LST1, LTB, LVRN, LY6K, LYZL1, MIA, MKX, MLC1, MMD2, MORN5, MRPL4, MRPS31, MSX1, MYH7B,
NDUFV1, NIM1K, NLRP3, NLRP6, NPAS4, NPBWR1, NPFF, NUTM2F, NWD1, OR14A16, OR2L2, OR51I2, OR56A3, OR56B1, OR6X1, OR7D2, OSGEP, OTP, OVOL1, P2RX7, P2RY6, PAPOLB, PCDH10, PCDHGB2, PCDHGC4,
PDCD1, PDE7A, PGM5, PIGZ, PLA2G4D, PLCD4, PLCG1, PNKD, PNPLA3, POMT2, POSTN, POTEJ, POU4F2, PPBP, PRAP1, PRKD3, PRODH, PRSS54, PTP4A1, PYGM, RAG2, RDH8, RER1, RIIAD1, RIPPLY2,
RNF17, RNF222, RSPH1, SEL1L2, SEPTIN12, SERPINB2, SERPINC1, SH3TC2, SIGLEC11, SIGLEC9, SKOR1, SLC15A5, SLC17A3, SLC25A45, SLC46A2, SLC6A1, SLC6A17, SMIM23, SNX29, SPDEF, SPI1, SRGAP1, ST8SIA4, SYT5, TBATA,
TBPL2, TCIM, TCP11X2, TDRD1, TIGD3, TM4SF19, TMEM132C, TMEM132D, TMPRSS11A, TMPRSS6, TOMM34, TRAF3IP3, TRIM50, TRIM77, TRPC5OS, TRPV5, TSGA13, TSPAN33, TTC36, TTI2, UBA7, UBAP1, UCN, UTP4, ZC3H11B,
ZKSCAN3, ZMAT3, ZMYND10, ZNF541, ZNF585B, ZNF705B, ZPLD1

Silenced gene: CMTM6
